Gene set: AA-67-TP08_0.1uM
Species: Homo sapiens
Database: Harmonizome dataset NIBR DRUG-seq U2OS MoA Box Gene Expression Profiles
Description: Dose=0.1uM, Rimonabant, IL-6 production inhibitor;CNR1 antagonist;Cannabinoid CB1 Inverse Agonists targeting CNR1 (Novartis, 104850)
Link: https://pubchem.ncbi.nlm.nih.gov/compound/104850
Set type: drug perturbation
Association: gene-drug perturbation associations by differential expression of gene following drug perturbation
Measurement: gene expression by RNA-seq

Increased expression (13):
- GNAS (GNAS complex locus)
- RPL35 (ribosomal protein L35)
- RPS21 (ribosomal protein S21)
- PSMB5 (proteasome 20S subunit beta 5)
- THOC6 (THO complex subunit 6)
- RPS13 (ribosomal protein S13)
- RAB2A (RAB2A, member RAS oncogene family)
- JPT1 (Jupiter microtubule associated homolog 1)
- RPL19 (ribosomal protein L19)
- RPL23 (ribosomal protein L23)
- C19orf33 (chromosome 19 open reading frame 33)
- RPS29 (ribosomal protein S29)
- RPS17 (ribosomal protein S17)

Decreased expression (3):
RPS6KA4, SLC19A1, IFRD2
